Flupirtine
Homo sapiens, Enrichr library LINCS L1000 Chem Pert Consensus Sigs

Set type: genes differentially expressed after treatment with a drug or compound
Resource: https://maayanlab.cloud/sigcom-lincs/#/Download

Up-regulated or higher (245):
ABAT, ABCF1, ABHD10, ACAA2, ACADVL, ACTB, ADAMTS1, ADCY9, ADH1B, AFF1, AHI1, AIFM1, ALAD, ALDH1A3, ANK2, ANKS1A, AOX1, APLP2, APPL2, AQP1, ARHGAP17, ARL6IP1, ASCL1, ATAD2, ATP10B,
ATP10D, ATP6V1D, ATP8A1, B4GALT6, BRIP1, C1R, C1S, C2CD2, CA2, CADM1, CAMK2N1, CAP2, CARHSP1, CCP110, CD209, CDH2, CDKN2C, CDS1, CEACAM5, CEACAM6, CEBPZ, CENPU, CERS2, CH25H, CHN2,
CHRDL1, CKB, CLC, CLCA4, CLDN8, CLTB, COG7, COL14A1, COL15A1, COL4A5, COL5A2, COQ8A, CPA3, CPE, CREB3L2, CST6, CTSG, CTSH, CXCL1, CXCL12, CXCL2, CXCL3, DCTN4, DDAH1, DENND1B,
DERL1, DHCR24, DHRS11, DHRS9, DIAPH2, DIXDC1, DNAJA3, DPYD, DPYSL3, DST, DTL, DUOX2, ECHDC2, EGR3, EIF4G1, ELAVL4, ELF5, ENPP4, EPHX1, EREG, ESRP2, EXOSC4, EXPH5, F13A1, FAM111A,
FAXDC2, FBLN1, FBXO21, FCER1A, FMO2, FOSL2, FOXF1, FZD2, GALNT12, GDE1, GLIPR1, GNA11, GNAS, GNS, GOLGA8A, GOLM1, GPD1L, GRB14, GREB1, GREM1, GSE1, HERPUD1, HLA-DMA, HLA-DQA1, HLA-DRB1,
HS2ST1, HSD11B2, HSDL2, IGFBP5, IGLL1, IL6, ITGAE, ITGBL1, ITPR1, JCHAIN, JPT1, JPT2, KANK2, KCTD3, KLK12, LDB2, LEPROT, LHFPL6, LIMA1, LMNB1, MAN1A1, MAOA, MAPK13, MBNL1, MDFIC,
MEIS2, MFAP4, MFSD1, MGP, MKI67, MLXIP, MMP12, MOK, MS4A12, NCAM1, NCBP1, NDUFAB1, NKX2-1, NPTX1, NR2F2, NRP1, OLFM4, P2RX5, PARM1, PDE1A, PDZK1IP1, PHLDA1, PITX1, PLA2G2A, PLAGL1,
PLAT, PLAU, PLOD2, PLS1, POGZ, PRKCB, PROM1, PRPS1, PRSS8, PTGER3, PTGIS, PUM2, RACGAP1, RAD23B, RALBP1, RASA4, RBM47, RCAN1, REG1A, REG3A, RGS17, RHOBTB3, RRM2, SCG2, SCNN1A,
SCNN1B, SELENBP1, SELENOP, SFRP1, SFTPB, SHROOM2, SLC19A2, SLC22A5, SLC43A3, SLC46A3, SLC6A14, SLC9A6, SLCO2A1, SMC1A, SOBP, SORD, SPATS2L, SPTAN1, SRPRA, STC1, SYNGR3, TARBP1, TARP, TBC1D9B, TCN1,
TENT5C, TFF3, THSD7A, TIMELESS, TLE4, TMEM176B, TMPRSS2, TMT1A, TMX4, TPK1, TRAPPC3, TSPAN8, VCAN, YWHAH, ZNF134, ZNF468, ZNF551, ZNF586, ZNF711, ZNF83

Down-regulated or lower (247):
PIR, AKR1C3, LCP2, SCD, MAP7, TSPYL5, CRK, SCGB2A1, CXADR, TNFSF4, ISG20, ZNF423, RGS10, HCLS1, CCDC92, TM4SF4, VTCN1, IFI6, FUT1, IL1RN, CDYL, RPS4Y1, TOB1, ID1, PTHLH,
TDRD12, TIMM22, LAMA3, CTSV, PERP, CA12, KRT23, SPRED2, TPD52, NRCAM, TSPAN13, IFIT1, NSG1, CGA, PLEKHF2, SNCA, FZD10, TCP1, EPHB3, SERPINB5, IKZF1, CFP, MMP1, LACTB2, HMGCS1,
CTSD, ITPKB, KRT17, MRPS16, ADCY2, MAOB, MLLT3, POLG2, CPNE1, AKR1B10, KRT6A, ACKR3, FPR1, DLX5, FBN2, NTS, RASSF2, IFIH1, CEBPD, SIX1, STK26, IFI27, FAM107A, SLC38A1, ADGRG2,
MSLN, FEZ1, TRIM16, TIMP1, AHNAK2, TIMP4, GPX4, CD9, ANXA5, CHP1, MYBPC1, VASP, CX3CR1, PFN2, F2RL1, CCN2, TPD52L2, EDN1, ICAM2, FOS, FGB, NFATC1, ODC1, DDIT4, MYO6,
EVI2A, KLF5, EIF1AY, PSMB8, BTG1, IL32, BMP6, TP63, PECR, CDH17, CXCL10, GSTA4, AHCY, IGFBP1, IER5, RRP12, ITGB4, RGS19, CYBB, PLAAT3, MUC16, S100A9, SGCE, APOD, DACH1,
PYCARD, TALDO1, PEG3, MNAT1, MMP7, CYP4F3, CES1, ANGPT2, KRT16, SLC12A7, FBL, CNPY3, S100A8, DGKZ, FXYD5, MARCKS, CSTA, HSPA6, GPX2, TPSAB1, SELPLG, PTGDS, ADIRF, ITPRID2, APOBEC3A,
DAPK1, HTRA1, P4HA1, EFNA1, FXYD3, TAF10, SCGB1D2, SLC7A7, SLPI, FGA, AKR1C2, DUSP7, BST2, C9, UPP1, S100P, MKKS, TNFRSF10B, PGF, ANXA13, CP, RHOC, CPNE3, AKR1C1, PPP1R14B,
APOH, NEDD9, UCP2, GCLM, SERPINB2, ABLIM1, KRT14, E2F5, IFI44L, HOMER3, PIP, CRIP1, RALA, RUNX3, RNASET2, FLOT2, BGN, SMAD3, MYO10, FXR1, HSPA1A, FTH1, CD4, EMP1, ATP2B1,
MMP10, MT1X, RGCC, ALDH1A1, S100A11, SCGB2A2, UPK1B, FGG, LAMP5, RHBDF2, CYBA, DLGAP4, SEMA5A, MFNG, FST, NDUFS6, BASP1, CIAO3, RND3, EMX2, SCAND1, ABCG2, LYPLA1, CXCL14, TRAPPC6A,
SAMD4A, KRT5, ANXA1, NQO1, GBP1, SERPINB9, NOTCH1, TM4SF1, RBM34, RBP4, TRIM29, RELB, KRT6B, SFN, ANXA4, SRGN, PXDN, LAMC2, SPRR1B, SNAP25, SWAP70, PELI1
